CACNA1D knockdown 96h HA1E
Homo sapiens, Enrichr library L1000 Kinase and GPCR Perturbations

Set type: genes differentially expressed after knockdown, knockout, mutation or overexpression of the named gene
Resource: https://clue.io/

Up-regulated or higher (300):
ACTN3, ADAT1, ADSL, AGGF1, ALPK1, AMD1, AMELY, ANGPT2, ANKZF1, AP3B1, ARHGAP44, ARMH3, ASAH1, ASCL3, ATP4A, B9D1, BAMBI, BCOR, BFSP2, BLTP2, BMP3, BPTF, BTN2A3P, C1QL1, C3orf36,
CACNB2, CACNG5, CALML3, CANT1, CASS4, CAT, CC2D1A, CCDC69, CD177, CD300C, CD70, CDH22, CDKL3, CDX4, CEP164, CHST5, CKS1B, COQ4, COTL1, CROCC, CRYZL1, CSH1, CSH2, CSHL1, CSNK1E,
CSTA, CUL9, CYP2B7P, CYP2U1, CYP2W1, DBF4B, DCSTAMP, DEPDC1, DEPDC5, DKK4, DNAJC11, DNAJC17, DNAJC24, DRD3, EED, EFR3B, EIF3D, ELMO3, EMILIN1, EPHA1, ERBB3, ESRRB, EXOC5, EXTL2, FAAP24,
FBXL15, FBXL18, FBXO40, FCER1G, FCGR2B, FGF22, FLJ20712, FLRT2, FLT1, FOXJ2, FOXL1, FOXO4, FUT4, FUT6, FZD9, GAD2, GAST, GATC, GBX2, GEMIN7, GIPR, GLP1R, GM2A, GMEB1, GNAO1,
GNB5, GP9, GPR21, GPR50, GPR63, GPR75, GRN, GUF1, GZMM, H3C8, HADH, HAL, HDAC2, HES1, HEY1, HHLA2, HNF1B, HNRNPM, HOOK2, HOXB1, HRH2, HTR5A, IL9R, INSRR, INTS3,
IPO5, KANK3, KATNIP, KCNAB3, KCNG1, KCNQ3, KHDRBS2, KIAA0509, KIF25, KLHL1, KRR1, KRT1, KRT83, KRTAP5-9, KXD1, L2HGDH, L3MBTL1, LHX5, LLPH, LMAN2, LMX1B, LOC100130741, LOC100288594, LOC440792, LPL,
LRRC1, LTB4R, LY6G6E, LYRM9, MAN2A1, MAU2, MBD3, MBL1P, MEG3, MIP, MMP13, MMP15, MPI, MRNIP, MRPL35, MRPL39, MUC6, MXI1, NADSYN1, NAT1, NCAM2, NCAPH2, NCBP3, NCK2, NDST2,
NEU2, NFKBIE, NKX2-5, NOD1, NOL7, NPC1, NPFF, NPRL2, NR5A1, NUFIP1, OBSCN, OXCT1, P2RX7, PAIP1, PARD6A, PAX6, PCDH12, PCDHA10, PCDHA2, PCSK1N, PDCD6, PDX1, PDYN, PHLDB1, PIDD1,
PIGN, PISD, PLA2G2E, PLA2G5, POLRMT, POU3F3, PPFIA4, PPP1R13B, PPP2R3B, PPY2P, PRDM11, PRKCG, PRUNE1, PRY, PTCD2, PTGFR, PTTG3P, RAB40A, RAB40AL, RABGGTB, RADX, RALGDS, RALGPS1, RASSF4, RBM17,
RNF144A, RNF208, RNF8, RPA4, RPL7, RPS16, RPS17, RPS6, RRP8, RTL10, RXRG, S1PR2, SAFB, SEC14L5, SELL, SEPHS1, SGSM2, SH3BGR, SIGLEC6, SIRT5, SIX5, SLC16A8, SLC1A7, SLC25A46, SLC5A4,
SLC9A2, SLCO1A2, SMAD9, SNRPD3, SNX2, SNX5, SRR, SYN3, SYNJ1, TACO1, TACR1, TAOK3, THAP3, THOP1, TNFRSF10D, TRAF1, TRMT1, TRPM6, TRPV6, TUBA8, TYRP1, UBB, UNC45A, UNC5C, VPS13A,
VPS45, VPS9D1, VSX1, WDR19, WDR70, WNT1, XCL1, ZBTB43, ZBTB7A, ZFHX2, ZFPL1, ZNF175, ZNF204P, ZNF211, ZNF224, ZNF415, ZNF45, ZNF468, ZNF506, ZNF562, ZNF613, ZNF614, ZNF702P, ZNF778, ZNF79

Down-regulated or lower (300):
JADE2 FZR1 RPL14 WWC3 PRDX6 NUP188 VANGL1 ATP2C1 LRRC75B HOXA7 BUB1 SLC38A1 GRIK3 CAPN2 RRM2 PON1 HIC1 ST8SIA2 DNAH9 HLA-DRB6 FOXM1 STMN1 TBPL1 ATP6V0E1 DIABLO
PUM1 SLC25A20 ACR WDR5B FSCN3 CHTOP FOSL2 ANXA11 PROC FGFR2 WDR76 CRCP SCGB1D2 COG2 DHX30 AKAP3 GCNT4 TIPIN HCN4 ZXDB C9 ZFY EDDM3B ABCA11P CNTNAP3B
LGR4 DDX18 SETD2 RAB5A WDR26 GMEB2 ZNF668 ZFHX3 MRPL28 SLC25A40 STK3 CD96 OR12D3 MAFB SNAPC3 RNF2 DNASE1L1 KCNJ10 FKBP4 UBQLN3 POM121 ATF6B SPTAN1 PCYT1A PLXNA3
APOF IL16 SRRM1 RNPS1 TNFAIP2 WDR43 NELFE VAPA ZNF3 GLYR1 RNF32 SKIL ATG3 PANK4 SOCS7 POLR2J4 HMGXB3 KIAA0586 PIGC ROS1 LOC647070 JAK3 SPRYD7 UBL4A RHOF
ELOA XPO4 C8A RECQL5 TFAP2C MRPL52 APIP PNPLA2 IFNA17 MGLL HMOX2 CPS1-IT1 SYNC SDF4 SORBS3 TWNK ZBTB39 TUSC3 PXN PEX19 PTPRK SLC35E2B CYCS CDC25B PPIB
SMAD4 USP8 CGGBP1 SMAD2 ZNF324 DAZAP2 MARK4 TIMM50 MICU1 AGTR2 C2 RSPH6A CDC42BPA OAZ3 HAO1 POLR3D AP5S1 UBE3A FILIP1L MYO5A PDK3 APEX1 C11orf24 TLE1 ASIC3
JUN PRSS21 UBE2I GPR107 PCBP2 DENND5B BPNT2 ANKRD7 LPCAT3 CNOT4 ZNF286A VGLL4 MTNR1B GRIN2B NIF3L1 PMS2P2 PRPS1L1 PKD1 SF3A2 GNAT2 CDON MPST RPL19 GPT CYLC2
MEIS3P1 CYP3A4 NGFR PRR34 ANGPTL3 ATF5 SPAG6 TRAP1 MKLN1 FOSL1 PCBP4 MKI67 ZFAND3 PLEKHM2 DCTN2 DNAJA4 UQCR10 LOC92249 MYL12A APLNR TAPT1 TMEM115 CYP2A7P1 EHBP1L1 SNTB1
BIRC5 TTPA ANAPC13 CRABP2 BRD2 SETD1B SLC9A5 LPA ATAD3A HEXIM1 DIPK1A TLE5 GTF2F1 STAM2 PHLPP2 THOC2 CAMK2G SMYD2 NSMAF NFAT5 SGCB F13B PIGP EML4 RAB4A
RAP1GAP VEGFD DISC1 NDUFV2 ABCB4 NQO2 AFDN-DT SLC6A16 WDR44 LOC157627 MTMR8 PDLIM7 DHX8 LECT2 CCIN DCAF1 ZFP36L2 CYP2C8 TTC39A SND1-IT1 SRRT DIS3 DAO HTR1F DNM1
MYO1F CHRNA6 PRKRIP1 TUBB6 PICALM PDS5B CORO1B DALRD3 SCN1B BRS3 IFNA10 TBL1Y SLC10A1 GLUD2 CD9 AARS1 SCARA3 SLC7A6 NKIRAS2 MAZ LBR SMARCC1 ST8SIA4 DCBLD2 TM9SF3
GID8 RAB3GAP1 ABCC4 DOK2 ZNF335 TRAF3 ACACB EPS15L1 GABRQ SERPINF2 PRCP CD44 RTL8A HOXA11 RRH E4F1 LGALS3BP STK25 DNTTIP2 AKAP8 BMP1 PRR13 PMS2P3 BGN LHB
